Set: CPC006 HA1E 24H-BRD-K28907958-11.1
Species: Homo sapiens
Database: Enrichr library LINCS L1000 Chem Pert
Set type: genes differentially expressed after treatment with a drug or compound
Resource: https://clue.io/

Up-regulated or higher (164):
AAGAB, ABCA5, ACO2, ACTG1, AGO2, AGR2, AKR1B1, ALDH3A1, ALDH3A2, ALG12, ALOX5AP, ALX3, AP2S1, APOE, APOO, APOOL, AQP1, ARHGAP19, ARHGAP22, ARHGAP28, ARHGAP33, ARL4A, ARPC2, ARSD, ASB1,
ASMTL, ATF1, ATP1A1, ATP2B1, ATP2C1, ATP5F1D, ATXN10, ATXN2L, AURKA, B4GALT4, BAHCC1, BDH2, BMP7, BRS3, C2CD5, CA4, CAPG, CARMIL1, CAV2, CCDC106, CCDC15, CCDC177, CCHCR1, CCL25, CCND1,
CCND2, CCR9, CD44, CDC14B, CDC40, CDH3, CEP76, CERS4, CHMP1B, CHMP4A, CHMP6, CLDN7, CLN8, CMAS, CNPY2, COL1A1, CTF1, CXCL2, DDB2, DDIT4, DDX28, DHRS7, DICER1, DIPK2B, DLEC1,
DPM2, DR1, EED, EIF4E, EMC7, ENDOU, ENPP1, ESR1, FAM149B1, FKBP1A, FN1, FOXC2, FOXL1, FUT1, GATA1, GPR107, GTF2H2B, GYS1, HDAC6, HNF4G, HNRNPAB, HNRNPH3, HSPH1, HUNK, HUS1,
IL16, IMPG1, ITGA2B, ITM2B, KAT8, KAZALD1, KAZN, KCNJ3, KIF18B, KIF1B, KIF5C, LAMA2, LAMA3, LAMB1, LILRB3, LMO4, LOC145678, MAPRE3, MEAK7, MPC2, NOS3, NOX4, NPM1, NPRL3, NR0B1,
NR0B2, NR1H2, NR3C1, NR4A2, NTRK2, NUDT21, NUP214, OR2B2, OSM, OXSR1, PHKB, POLR1C, PPP1CA, PPP6R1, PRPF18, PTMA, RAB3GAP1, RAD50, RASA1, RNF19B, RTN3, SH3BP5, SLC19A4P, SYK, TAF1A,
TAF4, TBC1D1, TCP10L, TDRD3, TGFB2, TMEM106C, UBE2C, UBQLN2, UTP14A, WASHC3, ZKSCAN5, ZNF33B, ZNF512B, ZNF91

Down-regulated or lower (139):
DDX3X TBC1D9B GAP43 SNX6 LYRM1 ADGRF5 EGOT RECK VAT1 H2BC8 DECR1 AP3S2 DAXX DDR2 AP3D1 CEBPB ASB1 NUS1P3 DPH2 ADAM18 ALDH3B1 APC2 SPDL1 ABCC6 NPR2
STAT5B ADCY2 H2AZ2 COX7C ANGEL2 COQ8A CRYBB1 BABAM2 GNG11 FLAD1 CHST7 GFI1B TSPAN3 IDH3G PIP4K2B OXCT1 DPY19L2P2 ANXA11 CALR ACO2 AKT1 DRAM1 ATP5MJ AMOT CRB1
CPA2 RPN1 ABCG1 CEND1 CBLB DAAM2 KNOP1 CAPNS1 GTF2A1 OGDH ALDH7A1 CLDN18 TSPAN6 MUC1 CYB5B NGRN TRIM2 ADGRB3 CTDP1 CNTLN FTSJ1 BAHD1 B9D1 TP53BP1 CHL1
HBB ABCC8 ASIP EDNRB ADO CDK16 MAPKAPK2 BID CEP135 CHRNA4 B4GALT7 CAMLG TMED10 EID1 CAMSAP1 GUK1 FGA CDC5L PLA2G15 GGA1 CAPRIN1 DNPH1 TMEM109 ACTG1 EIF3M
ADAMTS2 PIGB BCLAF1 ATP8A1 CYP2A6 CTNND1 CD82 HAX1 CDKL5 TASOR2 ABCC3 NFATC4 COPE CTDSP1 PXN NUP133 KDSR CD84 REX1BD ATF7IP SPATA6L LSR APBB2 CD7 EGFR
CCNC ACTR5 CYP1A1 BTN3A1 POP4 GATA3 TMEM268 EVA1B CD55 LINC00574 FMO2 DHDDS GPR18 MYL9
